Pentoxifylline_A-427
Homo sapiens, Harmonizome dataset Tahoe Therapeutics Tahoe 100M Perturbation Atlas

Pentoxifylline perturbation in A-427 cell line (Tahoe Therapeutics)

Set type: drug perturbation
Association: gene-drug perturbation associations by differential expression of gene following drug perturbation
Measurement: gene expression by RNA-seq

Increased expression (100):
NLGN1 TMSB10 HSP90AA1 SCD VIM PTMA HMGA2 ROBO2 FTL ACTG1 HSP90B1 HSP90AB1 SEMA3A ALDH1A1 PCDH7 GAPDH SERPINB2 TPI1 NAP1L1 YAP1 ANKRD12 ANXA1 PITPNC1 MYL12B YBX3
NHSL1 MACF1 HNRNPA2B1 ENO1 HSPD1 RPS8 HMGA1 CALR H1-0 CNRIP1 EHBP1 HSPB1 MKI67 RRM2 ASPH RPS19 ERC1 LRRTM4 CUBN SMC4 RPL23 CANX CUX1 RPL36 PDE4D
RPLP1 RPS3 DST TRIO AGAP1 RASAL2 EGR1 RPL37A AHNAK GNAS PGK1 ADIPOR2 ERO1A AKAP12 RIMS2 CMIP TFPI HSPA8 SMURF2 DLC1 TPT1 PRDX1 KCNQ5 RERE SEMA3C
HNRNPU RPL19 RPS6 SRGAP1 S100A11 RPS14 MMP12 PA2G4 RAB7A IFIH1 TPM4 CCT6A FTH1 HSPH1 EIF4A1 RPS21 RPS12 BIRC3 PCDH9 TAS2R14 R3HDM2 CAP1 ERBB4 DIP2B DYNC1H1

Decreased expression (100):
- ZBTB20 (zinc finger and BTB domain containing 20)
- CCNL1 (cyclin L1)
- SLC2A3 (solute carrier family 2 member 3)
- SLC38A2 (solute carrier family 38 member 2)
- TXNRD1 (thioredoxin reductase 1)
- ADAM17 (ADAM metallopeptidase domain 17)
- RB1CC1 (RB1 inducible coiled-coil 1)
- RICTOR (RPTOR independent companion of MTOR complex 2)
- ARL5B (ARF like GTPase 5B)
- CHD1 (chromodomain helicase DNA binding protein 1)
- PIK3CA (phosphatidylinositol-4,5-bisphosphate 3-kinase catalytic subunit alpha)
- SBF2 (SET binding factor 2)
- AKAP9 (A-kinase anchoring protein 9)
- MEMO1 (mediator of cell motility 1)
- NEK7 (NIMA related kinase 7)
- CEP95 (centrosomal protein 95)
- MON2 (MON2 regulator of endosome-to-Golgi trafficking)
- ADAM9 (ADAM metallopeptidase domain 9)
- CAMKMT (calmodulin-lysine N-methyltransferase)
- COG5 (component of oligomeric golgi complex 5)
- ETNK1 (ethanolamine kinase 1)
- CPOX (coproporphyrinogen oxidase)
- TSC22D2 (TSC22 domain family member 2)
- HIVEP2 (HIVEP zinc finger 2)
- EGLN1 (egl-9 family hypoxia inducible factor 1)
- NCEH1 (neutral cholesterol ester hydrolase 1)
- KLHL24 (kelch like family member 24)
- ARHGAP12 (Rho GTPase activating protein 12)
- DSCAM (DS cell adhesion molecule)
- TNPO1 (transportin 1)
- BTBD10 (BTB domain containing 10)
- FER (FER tyrosine kinase)
- CRISPLD1 (cysteine rich secretory protein LCCL domain containing 1)
- STRN3 (striatin 3)
- BLTP1 (bridge-like lipid transfer protein family member 1)
- UAP1 (UDP-N-acetylglucosamine pyrophosphorylase 1)
- PSME4 (proteasome activator subunit 4)
- BRWD1 (bromodomain and WD repeat domain containing 1)
- AREG (amphiregulin)
- NKTR (natural killer cell triggering receptor)
- BIRC2 (baculoviral IAP repeat containing 2)
- RASA2 (RAS p21 protein activator 2)
- EXOC6B (exocyst complex component 6B)
- AP3S1 (adaptor related protein complex 3 subunit sigma 1)
- KIF5B (kinesin family member 5B)
- SEC22A (SEC22 homolog A, vesicle trafficking protein)
- SLC49A4 (solute carrier family 49 member 4)
- PDK4 (pyruvate dehydrogenase kinase 4)
- OGA (O-GlcNAcase)
- COPA (coat protein complex I subunit alpha)
- PTEN (phosphatase and tensin homolog)
- FBXL20 (F-box and leucine rich repeat protein 20)
- RAB3GAP1 (RAB3 GTPase activating protein catalytic subunit 1)
- RNF13 (ring finger protein 13)
- AKT3 (AKT serine/threonine kinase 3)
- CDK17 (cyclin dependent kinase 17)
- PRKN (parkin RBR E3 ubiquitin protein ligase)
- UBA6 (ubiquitin like modifier activating enzyme 6)
- DHX29 (DExH-box helicase 29)
- POLR2A (RNA polymerase II subunit A)
- CXADR (CXADR cell adhesion molecule)
- CCNG1 (cyclin G1)
- METTL15 (methyltransferase 15, mitochondrial 12S rRNA N4-cytidine)
- RHBDD1 (rhomboid domain containing 1)
- MAP3K2 (mitogen-activated protein kinase kinase kinase 2)
- CNOT2 (CCR4-NOT transcription complex subunit 2)
- THOC1 (THO complex subunit 1)
- PICALM (phosphatidylinositol binding clathrin assembly protein)
- BCAS3 (BCAS3 microtubule associated cell migration factor)
- PPP2R2A (protein phosphatase 2 regulatory subunit Balpha)
- IMMP1L (inner mitochondrial membrane peptidase subunit 1)
- NFAT5 (nuclear factor of activated T cells 5)
- FBXO11 (F-box protein 11)
- ECT2 (epithelial cell transforming 2)
- VPS8 (VPS8 subunit of CORVET complex)
- RIMKLB (ribosomal modification protein rimK like family member B)
- TBC1D32 (TBC1 domain family member 32)
- ZFYVE16 (zinc finger FYVE-type containing 16)
- RAB22A (RAB22A, member RAS oncogene family)
- GASK1B (golgi associated kinase 1B)
- JMJD1C (jumonji domain containing 1C)
- PARD6B (par-6 family cell polarity regulator beta)
- SLC25A36 (solute carrier family 25 member 36)
- ERBIN (erbb2 interacting protein)
- RALGAPB (Ral GTPase activating protein non-catalytic subunit beta)
- REL (REL proto-oncogene, NF-kB subunit)
- KPNA1 (karyopherin subunit alpha 1)
- ICE1 (interactor of little elongation complex ELL subunit 1)
- TEAD1 (TEA domain transcription factor 1)
- THOC2 (THO complex subunit 2)
- ESCO1 (establishment of sister chromatid cohesion N-acetyltransferase 1)
- CCSER2 (coiled-coil serine rich protein 2)
- RALGAPA1 (Ral GTPase activating protein catalytic subunit alpha 1)
- TMEM131 (transmembrane protein 131)
- RAPGEF6 (Rap guanine nucleotide exchange factor 6)
- MBD5 (methyl-CpG binding domain protein 5)
- YTHDC1 (YTH N6-methyladenosine RNA binding protein C1)
- PHC3 (polyhomeotic homolog 3)
- EPS15 (epidermal growth factor receptor pathway substrate 15)
- SP3 (Sp3 transcription factor)
